Organism: Homo sapiens
Source: Enrichr library LINCS L1000 Chem Pert
Set type: genes differentially expressed after treatment with a drug or compound
Resource: https://clue.io/

Up-regulated or higher (161):
AAMDC ACKR3 ADM AKR1C1 AKR1C2 ALDH2 ALDOC ANXA4 ATP2A3 ATP2B4 BAG6 BCL6 BNIP3 BNIP3L BPIFA1 C3 C5 CAPN1 CAT CCL20 CD24 CD46 CDH1 CDKN1C CEBPD
CETN2 CFB CFD CITED2 CLIC3 CLU CRIP1 CRYAB CTSA CYP4B1 DAB2 DDX17 DEFB1 DHCR24 DNAJB2 DNAJB9 DNAJC15 DPP4 DSP DSTN DYNLRB1 EFNA1 EMP2 EPHX1 F13A1
FGA FGB FGG FGL1 FOXO4 FTH1 FXYD3 GABARAPL1 GJA1 GLUL GPNMB GPX4 GRN GSN GSTM3 H2AC6 H2BC5 HBB HERPUD1 HMGCR HMOX1 HSD17B4 HSPB1 IDH1 JUP
KCNJ16 KLHL24 KRT19 KRT5 LAMP1 LAMP2 LCN2 LGALS3 MAGED2 MAN1A1 MME MSMO1 MT1F MUC1 MVP MYL9 NDRG1 NEAT1 NEBL NEU1 NFE2L1 NFIL3 NOL3 NOTCH1 NUPR1
OBSL1 PDIA3 PDZK1IP1 PERP PHF20 PI3 PIK3R3 PLIN2 PPL PRKCQ PROM1 PRSS23 QPRT RAB9A RETREG1 RHOB RHOV RRAGD S100A10 S100A14 S100A7 S100A8 S100A9 S100P SAT1
SCARB1 SCD SCNN1A SCPEP1 SDC2 SELENOP SERPINA1 SERPINA3 SERPINF1 SFN SGK1 SLC2A3 SLC34A2 SLPI SPINT1 STXBP6 SULT1A1 SYNE2 TACSTD2 TF TM7SF2 TMEM45A TMT1A TPP1 TPST2
TRIM29 TTC39A UCP2 VAMP1 VAMP8 VAT1 VAV3 VTCN1 WIPI1 XBP1 ZBTB18

Down-regulated or lower (159):
ADRB2, AKAP12, ANP32E, APOBEC3B, ASF1B, ASPM, ATAD2, AURKA, BARD1, BIRC5, BOP1, BRCA1, BUB1, CCDC86, CCL2, CCNA2, CCND1, CCNE2, CCNF, CDC20, CDC25A, CDC45, CDC6, CDCA4, CDK1,
CENPA, CENPE, CENPU, CEP55, CKS1B, CSRP1, CTPS1, DBF4, DHFR, DLGAP5, DNAJC9, DTL, DUSP4, DUSP6, ECT2, EFHD2, EGR3, EIF4E, EIF5A, ESPL1, ETV1, EZH2, FANCI, FBXO5, FEN1,
FOSL1, GAL, GINS1, GINS2, GNG11, GTSE1, H2AX, H2AZ1, H4C3, HELLS, HJURP, HMGB2, HMMR, HNRNPAB, IER3, IFI16, IFRD2, JADE2, KCNN4, KIF11, KIF14, KIF15, KIF18B, KIF20A, KIF4A,
LIG1, LYZ, MAD2L1, MCM10, MCM2, MCM3, MCM4, MCM5, MCM6, MCM7, MELK, MKI67, MTHFD1, MTHFD2, MYC, NASP, NCAPG, NCAPG2, NCAPH, NDC80, NEIL3, NETO2, NME1, NOLC1, NOP16,
NT5E, ORC6, PAICS, PBK, PCLAF, PCNA, PDE4B, PDSS1, PHLDA2, PLAT, POLD1, PPARG, PRC1, PRIM1, PRKCA, RACGAP1, RAD51, RAD51AP1, RAI14, RANBP1, RFC2, RFC3, RFC4, RFC5, RNASEH2A,
RRM1, RRM2, SATB2, SERPINE2, SFRP1, SHCBP1, SLC39A8, SMC2, SPON1, SPRY2, SRGN, SRM, STX1A, SUV39H1, TACC3, TIAM1, TIMELESS, TIPIN, TK1, TMEM158, TOP2A, TPX2, TRIP13, TTK, TUBG1,
TYMS, UBE2S, UBR7, USP1, VRK1, WEE1, YKT6, YWHAE, ZWINT

Set: LJP005 HCC515 24H-trametinib-10
